KU-C104253
Homo sapiens, Enrichr library LINCS L1000 Chem Pert Consensus Sigs

Set type: genes differentially expressed after treatment with a drug or compound
Resource: https://maayanlab.cloud/sigcom-lincs/#/Download

Up-regulated or higher (247):
PEBP1, AHNAK2, RGS10, FCER1A, NKX2-2, F3, GNE, ELN, CFB, PDGFRL, CXCL14, TSPAN8, PDZD2, BTG3, FAM162A, ROBO1, SMARCA2, CCDC91, UAP1, SPARCL1, TXNDC9, CPE, VWA5A, SSBP2, MXRA5,
LYPD1, DDX39A, FJX1, UBR7, CLTB, POLR2I, ACP6, CNN3, COL5A1, MXRA8, SH3BGRL, PLBD1, CEACAM1, CRISP3, A2M, PROM1, UBE2E1, MT1F, IFRD2, S100P, CPQ, TNFAIP6, LPL, HAT1, ARMCX1,
PLXDC1, TRAF5, CLC, TUBB2A, C1S, PER3, SRPRB, SLC2A10, S100A8, LTF, FABP5, PDLIM1, PMP2, FKBP10, TUBA4A, RAP1B, SMC1A, FCGBP, CEACAM6, LMO3, IQGAP2, IDH2, MUC5AC, FAP, C1QTNF3,
IDI1, GPC4, SCRG1, TPBG, CAST, SRPX2, NPM3, NR1D2, PPP1R3C, SLC25A12, CHI3L1, NMI, S100B, CD34, UNC13B, HMGCS1, TIMP3, SYT11, GATM, CHRDL1, CLIP2, SERPINF1, ZFP36L1, SYNJ2, CRBN,
HSPA2, SNX11, MT1X, TNFSF10, CDC20, CLEC2B, FABP7, COPS7A, GAP43, PDZD8, C1R, FAR2, MFAP2, PTPRN2, AKR1C3, CDHR1, DHRS9, SORD, LOX, TMEM147, LMO2, COL5A2, GPM6B, PER2, COG2,
SEC63, KAZN, LCN2, ACTG2, TCN1, TLK1, ECHDC2, ATP1A2, TESC, SPINK1, BAX, REG3A, EHD4, RBP1, FSTL1, CRELD2, CRK, HIGD1A, CHL1, ARMCX2, BCAT1, TGFB3, SIX1, VPS37B, CDCA4,
NR2F2, RHOBTB1, NUAK1, RARRES2, OAS1, STK38L, GFAP, SFRP4, TUBA1A, CDH11, SPRY1, AGT, LRRC17, NCAM1, COL16A1, COX5B, MECOM, SORBS1, G0S2, ZIC1, PCDH9, IFIT1, RBP4, MMP10, SRC,
S100A9, MX1, SLC7A1, HSPA14, PDGFC, FST, TBC1D31, EPHB2, SOBP, HERC5, CPA3, CLGN, DACH1, ISOC1, ANGPTL2, DNAJC1, PPM1H, CRY1, SCG5, HTRA1, UROD, GALNT6, SOX9, IFI27, NFATC3,
TMC5, CCL4, ALDH3B2, FEZ1, AZGP1, PI3, COX6B1, CP, JAM2, SUPV3L1, IFI44L, ACKR3, CD74, NME4, UCHL1, CCND2, LTBP1, ARHGDIB, MT1E, MGLL, FRS2, NMU, CREB3L1, INHBB, IL1B,
PTPRZ1, MPC1, HNMT, TCEAL2, EIF5B, RHOBTB3, ACTN1, ETV5, PEG10, PWP1, HP, IFI44, WLS, ORM1, MFNG, PIP5K1B, TRIB2, ST6GAL1, PLTP, CISD1, MCTP1, OAT

Down-regulated or lower (246):
HMG20B, WEE1, PERP, SMAD3, TLR4, IGFBP2, PFDN4, ST6GALNAC5, HSPA1A, NR2F6, KRT13, CCNG2, NBPF10, GSTA1, LDOC1, RNPEP, LGR4, PCLO, RIPK4, SERPINA1, SI, ADAM9, SLC39A6, TNNC1, POLG2,
HBB, DLC1, PTPRE, SLC3A1, AMIGO2, ADAMTS1, KLF4, HMOX1, CD9, ADIRF, MTFR1, SORBS2, CNIH4, OPN3, SLC6A8, WNT5A, TNNI2, EDEM1, PLIN2, CAPN2, SLC1A1, MAP7, LAMB1, AIM2, RAPGEF5,
GBA3, ADA, PDLIM5, TNFAIP8, KRT19, CADM1, ELANE, SPTSSA, SPEN, NUP85, CLDN7, ZNF217, SFTPC, SLC2A3, SPP1, TM4SF1, P2RY14, PDIA4, TBX3, HSPA8, TNFRSF11B, FIS1, PDE10A, UGT2A3, SIAH2,
EIF4G1, PCK1, SLC22A1, CASP8, RRAS2, KRT7, PMP22, ATP8A1, HELZ, CITED2, GAB2, CAMK2N1, CGA, EIF2S3, PIEZO2, ZBED5, EIF5A, FRY, PAEP, CYP4B1, SFTPD, RAB11FIP1, SVIL, IARS2, ARF6,
KRT8, ENTPD4, SLC25A24, CDC50A, FCN3, SCGB1A1, HOMER3, TARP, ZNF512B, FNBP1L, MAGEB2, PDIA6, MTCL1, FOSL1, TES, SLCO4A1, RGS5, SH3YL1, PLPP2, RAP1GAP2, TFAP2C, CYBB, TBL1XR1, MAGEA12, TFEC,
EPPK1, CYB5A, NPIPB3, HSPA5, SMS, MAGEA4, NRGN, PNN, SDC4, ANO1, HSPH1, CYP2A6, HEATR1, MAGEA6, MSLN, MARCO, MAGEA1, P3H2, ARHGAP29, SEMA6A, CR2, ADCY1, HDHD5, CCL19, CD151,
FOSB, MYOF, CD1D, CHMP4A, PSAP, IL6R, ALCAM, MDFIC, MAGEA3, SELL, SAP30, VDAC1, PRAME, ZNF586, IGF2BP3, DHRS2, IRF8, MYO1B, ZNF264, NKX2-1, FZD6, PGD, SLC16A6, MME, LGALS2,
IDH1, DSG2, LY6E, AIDA, HMGB3, L1CAM, BANK1, FLNB, KRT18, NOTCH2, SFTPA2, GREB1, AHR, TRAM1, NNMT, MET, PLA1A, APOBEC3B, FAM13A, TMEM94, ABCC4, TSPAN7, RAMP3, IGFBP4, ID1,
ADM, JPT1, SFTPB, GPATCH8, CTSB, SGK1, FZD7, PHIP, SUCLG2, DMXL2, BTBD3, DTX4, GNG11, CCR2, NCAPD2, MEN1, CSTA, RTCA, COL9A3, BCL2L1, ADAM10, PACSIN3, GRINA, ANPEP, EPCAM,
ENPP2, JAG1, STX16, RETREG1, SAT1, IKZF1, FYB1, DSP, EGLN1, CCL21, HOXC6, LSM5, HOXB6, GSPT1, APLP2, RAB25, CYB5R2, ESRP1, NPY, HGF, NETO2
